CPC009 HEPG2 6H-BRD-K46681113-10.0
Homo sapiens, Enrichr library LINCS L1000 Chem Pert

Set type: genes differentially expressed after treatment with a drug or compound
Resource: https://clue.io/

Up-regulated or higher (48):
- AAGAB (alpha and gamma adaptin binding protein)
- AAK1 (AP2 associated kinase 1)
- ABI2 (abl interactor 2)
- ABL1 (ABL proto-oncogene 1, non-receptor tyrosine kinase)
- ABR (ABR activator of RhoGEF and GTPase)
- ADCY9 (adenylate cyclase 9)
- AGPAT1 (1-acylglycerol-3-phosphate O-acyltransferase 1)
- ALDH9A1 (aldehyde dehydrogenase 9 family member A1)
- ALDOA (aldolase, fructose-bisphosphate A)
- ALOX5AP (arachidonate 5-lipoxygenase activating protein)
- ANKRD12 (ankyrin repeat domain 12)
- APMAP (adipocyte plasma membrane associated protein)
- APOA1 (apolipoprotein A1)
- ATP6V0E1 (ATPase H+ transporting V0 subunit e1)
- CD81 (CD81 molecule)
- CDC14B (cell division cycle 14B)
- CLEC1B (C-type lectin domain family 1 member B)
- CLN3 (CLN3 lysosomal/endosomal transmembrane protein, battenin)
- CLPX (caseinolytic mitochondrial matrix peptidase chaperone subunit X)
- CMAS (cytidine monophosphate N-acetylneuraminic acid synthetase)
- CR2 (complement C3d receptor 2)
- CRBN (cereblon)
- DICER1 (dicer 1, ribonuclease III)
- DKFZP434A062 (uncharacterized LOC26102)
- DSG2 (desmoglein 2)
- EMILIN1 (elastin microfibril interfacer 1)
- ENPP1 (ectonucleotide pyrophosphatase/phosphodiesterase 1)
- EP300 (EP300 lysine acetyltransferase)
- FBXO11 (F-box protein 11)
- FEZ2 (fasciculation and elongation protein zeta 2)
- FLT1 (fms related receptor tyrosine kinase 1)
- GABPB1 (GA binding protein transcription factor subunit beta 1)
- HLA-DRA (major histocompatibility complex, class II, DR alpha)
- IGFBP1 (insulin like growth factor binding protein 1)
- IL13RA1 (interleukin 13 receptor subunit alpha 1)
- KCNK5 (potassium two pore domain channel subfamily K member 5)
- KLHL35 (kelch like family member 35)
- L1CAM (L1 cell adhesion molecule)
- NR3C1 (nuclear receptor subfamily 3 group C member 1)
- PTBP2 (polypyrimidine tract binding protein 2)
- PVR (PVR cell adhesion molecule)
- TADA3 (transcriptional adaptor 3)
- TAPBPL (TAP binding protein like)
- TBC1D1 (TBC1 domain family member 1)
- TJAP1 (tight junction associated protein 1)
- TMT1A (thiol methyltransferase 1A)
- WASHC3 (WASH complex subunit 3)
- YIPF1 (Yip1 domain family member 1)

Down-regulated or lower (28):
- ADAMTS7 (ADAM metallopeptidase with thrombospondin type 1 motif 7)
- APBB2 (amyloid beta precursor protein binding family B member 2)
- BMAL1 (basic helix-loop-helix ARNT like 1)
- CARMIL1 (capping protein regulator and myosin 1 linker 1)
- CCL18 (C-C motif chemokine ligand 18)
- CDC40 (cell division cycle 40)
- CHST3 (carbohydrate sulfotransferase 3)
- CTNND1 (catenin delta 1)
- CYP20A1 (cytochrome P450 family 20 subfamily A member 1)
- DHRS7 (dehydrogenase/reductase 7)
- DUS2 (dihydrouridine synthase 2)
- FOS (Fos proto-oncogene, AP-1 transcription factor subunit)
- FOXG1 (forkhead box G1)
- GABRA3 (gamma-aminobutyric acid type A receptor subunit alpha3)
- GOLGB1 (golgin B1)
- GSTZ1 (glutathione S-transferase zeta 1)
- HDAC6 (histone deacetylase 6)
- HLA-DRA (major histocompatibility complex, class II, DR alpha)
- JPT2 (Jupiter microtubule associated homolog 2)
- LHCGR (luteinizing hormone/choriogonadotropin receptor)
- MBD3 (methyl-CpG binding domain protein 3)
- PTPRK (protein tyrosine phosphatase receptor type K)
- SH3BP5 (SH3 domain binding protein 5)
- SLC5A6 (solute carrier family 5 member 6)
- SMAD3 (SMAD family member 3)
- ZNF783 (zinc finger protein 783)
- ZNHIT2 (zinc finger HIT-type containing 2)
- ZNHIT6 (zinc finger HIT-type containing 6)
